alprenolol-1571
Homo sapiens, Harmonizome dataset CMAP Signatures of Differentially Expressed Genes for Small Molecules

Set type: small molecule perturbation
Association: gene-small molecule associations by differential expression of gene following small molecule perturbation
Measurement: gene expression by microarray

Increased expression (98):
- CLDN15 (claudin 15)
- KLHDC4 (kelch domain containing 4)
- GSS (glutathione synthetase)
- SETD4 (SET domain containing 4)
- AIM2 (absent in melanoma 2)
- ARID4A (AT-rich interaction domain 4A)
- PPCS (phosphopantothenoylcysteine synthetase)
- RAPGEF2 (Rap guanine nucleotide exchange factor 2)
- RECQL4 (RecQ like helicase 4)
- ELMO2 (engulfment and cell motility 2)
- PNO1 (partner of NOB1 homolog)
- ATP2C1 (ATPase secretory pathway Ca2+ transporting 1)
- CTBS (chitobiase)
- TCL1A (TCL1 family AKT coactivator A)
- LILRA6 (leukocyte immunoglobulin like receptor A6)
- FBXW4 (F-box and WD repeat domain containing 4)
- TGOLN2 (trans-golgi network protein 2)
- AFG2B (AAA ATPase AFG2B)
- NADK (NAD kinase)
- TK2 (thymidine kinase 2)
- PAK4 (p21 (RAC1) activated kinase 4)
- PGAP6 (post-GPI attachment to proteins 6)
- SH3BP2 (SH3 domain binding protein 2)
- MAST2 (microtubule associated serine/threonine kinase 2)
- SECISBP2L (SECIS binding protein 2 like)
- SMPD2 (sphingomyelin phosphodiesterase 2)
- DUS2 (dihydrouridine synthase 2)
- PTPN18 (protein tyrosine phosphatase non-receptor type 18)
- TBCD (tubulin folding cofactor D)
- OVGP1 (oviductal glycoprotein 1)
- SLC67A1-AS (SLC67A1 antisense RNA)
- HEG1 (heart development protein with EGF like domains 1)
- ACAN (aggrecan)
- SIDT2 (SID1 transmembrane family member 2)
- PDE8A (phosphodiesterase 8A)
- CCL20 (C-C motif chemokine ligand 20)
- SPI1 (Spi-1 proto-oncogene)
- GLG1 (golgi glycoprotein 1)
- IGFBP7 (insulin like growth factor binding protein 7)
- KCNA3 (potassium voltage-gated channel subfamily A member 3)
- BATF (basic leucine zipper ATF-like transcription factor)
- RANBP3 (RAN binding protein 3)
- HTT (huntingtin)
- CYB561 (cytochrome b561)
- FHIP2B (FHF complex subunit HOOK interacting protein 2B)
- AMBRA1 (autophagy and beclin 1 regulator 1)
- SLC23A2 (solute carrier family 23 member 2)
- SOX4 (SRY-box transcription factor 4)
- TAP2 (transporter 2, ATP binding cassette subfamily B member)
- DIDO1 (death inducer-obliterator 1)
- JRKL (JRK like)
- INTS15 (integrator complex subunit 15)
- LMAN2L (lectin, mannose binding 2 like)
- KIFC1 (kinesin family member C1)
- SNX13 (sorting nexin 13)
- CDHR2 (cadherin related family member 2)
- CHERP (calcium homeostasis endoplasmic reticulum protein)
- MED16 (mediator complex subunit 16)
- C2orf68 (chromosome 2 open reading frame 68)
- GNG3 (G protein subunit gamma 3)
- ACVRL1 (activin A receptor like type 1)
- POLR3D (RNA polymerase III subunit D)
- IFITM1 (interferon induced transmembrane protein 1)
- BMAL1 (basic helix-loop-helix ARNT like 1)
- MICALL1 (MICAL like 1)
- HELLS (helicase, lymphoid specific)
- SMAD3 (SMAD family member 3)
- HDAC5 (histone deacetylase 5)
- PUS3 (pseudouridine synthase 3)
- PTCD1 (pentatricopeptide repeat domain 1)
- NEFH (neurofilament heavy chain)
- ZNF124 (zinc finger protein 124)
- HNF1B (HNF1 homeobox B)
- ZDHHC11 (zDHHC palmitoyltransferase 11)
- DRG2 (developmentally regulated GTP binding protein 2)
- SMPD1 (sphingomyelin phosphodiesterase 1)
- CANT1 (calcium activated nucleotidase 1)
- RAB3IL1 (RAB3A interacting protein like 1)
- TCTN2 (tectonic family member 2)
- C2CD2L (C2CD2 like)
- MAGED2 (MAGE family member D2)
- SEC23IP (SEC23 interacting protein)
- TRIM22 (tripartite motif containing 22)
- RAD52 (RAD52 DNA repair protein)
- CTSZ (cathepsin Z)
- CCNT1 (cyclin T1)
- KLF6 (KLF transcription factor 6)
- NUDT1 (nudix hydrolase 1)
- MAP4 (microtubule associated protein 4)
- KDM5A (lysine demethylase 5A)
- GRK6 (G protein-coupled receptor kinase 6)
- SPN (sialophorin)
- TRA (T cell receptor alpha locus)
- GGA1 (golgi associated, gamma adaptin ear containing, ARF binding protein 1)
- ANKRD11 (ankyrin repeat domain 11)
- HYAL2 (hyaluronidase 2)
- E2F1 (E2F transcription factor 1)
- ENO2 (enolase 2)

Decreased expression (98):
- KDELR1 (KDEL endoplasmic reticulum protein retention receptor 1)
- ZNF611 (zinc finger protein 611)
- SLN (sarcolipin)
- TTC13 (tetratricopeptide repeat domain 13)
- TSEN2 (tRNA splicing endonuclease subunit 2)
- CAPN15 (calpain 15)
- LIMA1 (LIM domain and actin binding 1)
- NINJ1 (ninjurin 1)
- UBIAD1 (UbiA prenyltransferase domain containing 1)
- SNX15 (sorting nexin 15)
- SLC6A13 (solute carrier family 6 member 13)
- KIAA0894
- TTF2 (transcription termination factor 2)
- RPAP1 (RNA polymerase II associated protein 1)
- SNX6 (sorting nexin 6)
- RPP38 (ribonuclease P/MRP subunit p38)
- GINS4 (GINS complex subunit 4)
- ANAPC2 (anaphase promoting complex subunit 2)
- LARS1 (leucyl-tRNA synthetase 1)
- MBD5 (methyl-CpG binding domain protein 5)
- ATP8B1 (ATPase phospholipid transporting 8B1)
- ITFG1 (integrin alpha FG-GAP repeat containing 1)
- ARMC7 (armadillo repeat containing 7)
- AMT (aminomethyltransferase)
- TRAF3 (TNF receptor associated factor 3)
- RPRD1A (regulation of nuclear pre-mRNA domain containing 1A)
- UFM1 (ubiquitin fold modifier 1)
- GATC (glutamyl-tRNA amidotransferase subunit C)
- NHLRC2 (NHL repeat containing 2)
- RFWD3 (ring finger and WD repeat domain 3)
- MICB (MHC class I polypeptide-related sequence B)
- APOBR (apolipoprotein B receptor)
- GTF2IRD1 (GTF2I repeat domain containing 1)
- ZEB2 (zinc finger E-box binding homeobox 2)
- ZFAND3 (zinc finger AN1-type containing 3)
- UBE2NL (ubiquitin conjugating enzyme E2 N like (gene/pseudogene))
- TRPV2 (transient receptor potential cation channel subfamily V member 2)
- ZNF669 (zinc finger protein 669)
- DCTN4 (dynactin subunit 4)
- DIP2A (DIP2 acetate--CoA ligase A)
- ATAD2B (ATPase family AAA domain containing 2B)
- DIXDC1 (DIX domain containing 1)
- MRPL19 (mitochondrial ribosomal protein L19)
- COLGALT2 (collagen beta(1-O)galactosyltransferase 2)
- DHDDS (dehydrodolichyl diphosphate synthase subunit)
- SUZ12P1 (SUZ12 pseudogene 1)
- CIDEB (cell death inducing DFFA like effector b)
- EIF4ENIF1 (eukaryotic translation initiation factor 4E nuclear import factor 1)
- COG7 (component of oligomeric golgi complex 7)
- TRIM5 (tripartite motif containing 5)
- DNAAF2 (dynein axonemal assembly factor 2)
- TUBA3C (tubulin alpha 3c)
- TAOK1 (TAO kinase 1)
- UBQLN4 (ubiquilin 4)
- EDEM3 (ER degradation enhancing alpha-mannosidase like protein 3)
- TSR2 (TSR2 ribosome maturation factor)
- NACA4P (NACA family member 4, pseudogene)
- FBXL6 (F-box and leucine rich repeat protein 6)
- UGGT1 (UDP-glucose glycoprotein glucosyltransferase 1)
- MMACHC (metabolism of cobalamin associated C)
- DDIT3 (DNA damage inducible transcript 3)
- CIRSR (corepressor of RBPJ and splicing regulator)
- ANKRA2 (ankyrin repeat family A member 2)
- MYL12B (myosin light chain 12B)
- SFMBT1 (Scm like with four mbt domains 1)
- PTGS2 (prostaglandin-endoperoxide synthase 2)
- BIN2 (bridging integrator 2)
- SPA17 (sperm autoantigenic protein 17)
- MAD2L1 (mitotic arrest deficient 2 like 1)
- ZNF160 (zinc finger protein 160)
- MAGT1 (magnesium transporter 1)
- NCKAP1L (NCK associated protein 1 like)
- IRF2BP1 (interferon regulatory factor 2 binding protein 1)
- ZNF426 (zinc finger protein 426)
- KDM5C (lysine demethylase 5C)
- GPKOW (G-patch domain and KOW motifs)
- ZNF652 (zinc finger protein 652)
- GIN1 (gypsy retrotransposon integrase 1)
- BAP1 (BRCA1 associated deubiquitinase 1)
- ZNF430 (zinc finger protein 430)
- LRRC37A2 (leucine rich repeat containing 37 member A2)
- GIMAP6 (GTPase, IMAP family member 6)
- KCNS1 (potassium voltage-gated channel modifier subfamily S member 1)
- NSD1 (nuclear receptor binding SET domain protein 1)
- GUSBP3 (GUSB pseudogene 3)
- FANCC (FA complementation group C)
- HIKESHI (heat shock protein nuclear import factor hikeshi)
- RNF125 (ring finger protein 125)
- RPL13P5 (ribosomal protein L13 pseudogene 5)
- LACTB2 (lactamase beta 2)
- FBXO5 (F-box protein 5)
- GTF2F2 (general transcription factor IIF subunit 2)
- BORA (BORA aurora kinase A activator)
- GAB2 (GRB2 associated binding protein 2)
- CGRRF1 (cell growth regulator with ring finger domain 1)
- RHOC (ras homolog family member C)
- TRIM45 (tripartite motif containing 45)
- HIPK2 (homeodomain interacting protein kinase 2)
